Set: CPD001 MCF7 24H-paclitaxel-10.0
Species: Homo sapiens
Database: Enrichr library LINCS L1000 Chem Pert
Set type: genes differentially expressed after treatment with a drug or compound
Resource: https://clue.io/

Up-regulated or higher (67):
AAK1, AASS, ALDOA, APOA1, ARHGEF10, ATG4A, ATRAID, CEP76, CMAS, CPD, CROCCP3, CUL9, CYP2E1, DNTTIP2, DTNB, GSTK1, HMOX1, HUNK, ID3, ID4, IL16, IPO7, ISG20, ITGA2B, KCNQ2,
LILRB3, MEAK7, MIS18A, MPP3, MPZL1, MVB12B, NCKAP1, NEMP1, NPAS1, NQO2, NR0B1, NR0B2, NR3C1, NRG1, NRXN2, NRXN3, NTS, OGFRL1, PDE4DIP, PLEKHH3, PLSCR2, PLXDC1, PLXNA1, PPP2R5D, PRKX,
PRPF18, PRX, RASGRP2, RFX1, RNASEH2A, SLC22A1, SLC29A1, SLC38A7, SNAPC3, SPPL2B, SQLE, SRC, SSTR3, SYNRG, TAPBPL, ULK2, WFDC8

Down-regulated or lower (68):
HCG4, CDKN1A, RBM15B, ARF5, CEP83, ACVR1, GREM2, ATXN7L1, PIN1, CYP1A1, DTX3, CNTN5, ASIC2, AASDHPPT, DRD1, CD7, C11orf71, DPM3, TPD52L2, ATP9A, CACYBP, LSR, FAXDC2, ANXA11, CACNB1,
DUS1L, CD58, CD3G, MELK, CNOT4, GTF3C2, KIF14, CALM1, ASMT, FUBP1, DGCR6L, BSPRY, ADRB2, WIPF2, CENPM, CALCRL, FBRS, CROCC, DDX19A, CNTN2, ATP2C1, ARRB2, TCERG1, HGFAC, BABAM2,
KHDC4, CD6, RAI14, NNT, MYL9, CHEK2, TNIP1, PSMB10, IQGAP1, DUSP3, ZNF586, FAHD2A, CASP10, CRB1, MNAT1, DHRS12, DOCK5, GAP43
